# Mozavaptan_Hs 766T

Organism: Homo sapiens
Source: Harmonizome dataset Tahoe Therapeutics Tahoe 100M Perturbation Atlas
Set type: drug perturbation
Association: gene-drug perturbation associations by differential expression of gene following drug perturbation
Measurement: gene expression by RNA-seq

Mozavaptan perturbation in Hs 766T cell line (Tahoe Therapeutics)

Increased expression (100):
TRIO, ENO1, MYOF, MYH9, FLNB, MEF2A, MTSS1, PODXL, MACF1, ASPH, HNRNPA2B1, BHLHE40, SLK, PLEC, LAMC1, ANLN, SMAD3, SLC5A3, MYO10, ITCH, KIAA1217, PKM, MSN, AKAP13, MAP4K4,
PHLDB2, NRIP1, HSP90AB1, CUL4B, CEMIP, SLC35F3, ITGA6, TMSB4X, KCNMA1, CALR, NAV2, KDM6A, AMOTL1, PRELID2, TPM3, PTPN1, ADAMTS16, NAMPT, HIVEP3, PICALM, DST, PGK1, CAPRIN2, PSD3, SPAG9,
SRRM2, KCNK1, DOCK5, LMO7, EZR, HNRNPU, APP, KLF7, KMT2C, FNDC3B, CANX, NUP58, FNIP1, ESYT2, SQLE, ASAP1, HIVEP2, SMG1, EEF1A1, ITGA2, NPM1, PLS3, RAI14, YEATS2, SLTM,
PDK3, ZNF292, ARRDC3, HUWE1, KDM7A, USP9X, PTK2, OGT, MCL1, SEMA4B, BLCAP, LDHA, KRT6A, PPP1R15A, EHBP1L1, SPTBN1, JAG1, ANKRD33B, RPL4, SPTAN1, PPFIBP1, HERC3, ITGB1, SLC6A6, ASAP2

Decreased expression (100):
CD55, GAPDH, TIMP3, TMSB10, PTMA, S100A10, MT2A, GNAS, RPS21, TPT1, B2M, HLA-B, RPS6, NDRG1, IFITM3, CAV1, SH3BGRL3, RPS8, RPLP1, IGFBP4, IGF2, PPDPF, RPS13, RPS24, RPS25,
RPLP2, RPS19, LAMA5, LOC112694756, FTL, MYADM, S100A9, S100A11, HM13, HMGA1, RPL34, RPL28, STC1, RPL11, RPL8, ATP5F1B, RPL27A, RPL31, S100A2, ZNFX1, RPS14, S100A6, FSCN1, RPL35A, GNB1,
IFITM1, HSPG2, RPS15, RPL12, EIF1, RPL36, RPLP0, RPS23, DSTN, WASF2, SPINK5, RPS29, ASTN2, RPS5, GUK1, EGR1, MDK, IFI6, SLC25A37, HELZ2, HLA-A, FBXO11, CYB5R3, ATP1B1, LY6E,
PFN1, RPL23, NFE2L2, CNRIP1, CSTB, ACTG1, YWHAB, ZFP36L1, EMP1, RPL37A, PALLD, LGALS1, RPL21, TUBB4B, CST3, IFI44L, RPL32, ID1, RPL36A, RPS27, MARCKS, PLTP, S100A4, DKK1, RPS16
